# CPC005 A549 24H-tetrindole mesylate-10.0

Organism: Homo sapiens
Source: Enrichr library LINCS L1000 Chem Pert
Set type: genes differentially expressed after treatment with a drug or compound
Resource: https://clue.io/

Up-regulated or higher (72):
EPAS1 STK10 CPNE6 CEBPB CNPY3 PPP1R17 GNA11 PMAIP1 LMO4 ATRX KAZN GPER1 EFNA3 INO80B BIRC3 CACYBP FEZ2 DICER1 ATP6V0A1 KCNJ12 IRF7 MSH6 KARS1 VIPAS39 CCR9
BZW1 EFCAB11 CLPX INPP5B PDK3 GHRHR ARL6IP1 PPP4C EIF1AX ETS2 KLHL27 APBB2 GHR TRIB3 AGRN CDH3 ATP2C1 TM9SF1 NOTCH1 HUS1 STAMBP ITGA4 KIAA0753 KCNK15 CDK4
BEX4 CHRDL1 IPO7 GNB5 ACTL8 MARS1 OSBPL7 IPPK ZNF821 HOXA2 GABBR2 APEH INTS9 KAZALD1 FKBP1A DPF2 NAV2 DOCK9 NR0B1 BTBD7 NR0B2 NAXD

Down-regulated or lower (31):
- RETREG2 (reticulophagy regulator family member 2)
- ARHGAP33 (Rho GTPase activating protein 33)
- COQ8A (coenzyme Q8A)
- PNMA2 (PNMA family member 2)
- EPS8L2 (EPS8 signaling adaptor L2)
- CALU (calumenin)
- CALM1 (calmodulin 1)
- NOSIP (nitric oxide synthase interacting protein)
- ITGB3BP (integrin subunit beta 3 binding protein)
- CD40 (CD40 molecule)
- B3GALT4 (beta-1,3-galactosyltransferase 4)
- C11orf71 (chromosome 11 open reading frame 71)
- NOX4 (NADPH oxidase 4)
- FTSJ1 (FtsJ RNA 2'-O-methyltransferase 1)
- CLEC7A (C-type lectin domain containing 7A)
- HDGFL3 (HDGF like 3)
- SLC14A2 (solute carrier family 14 member 2)
- SATB1 (SATB homeobox 1)
- AP3S2 (adaptor related protein complex 3 subunit sigma 2)
- KYAT3 (kynurenine aminotransferase 3)
- EIF5A (eukaryotic translation initiation factor 5A)
- DISC1 (DISC1 scaffold protein)
- NALF2 (NALCN channel auxiliary factor 2)
- DDB1 (damage specific DNA binding protein 1)
- LRRC14 (leucine rich repeat containing 14)
- C6orf62 (chromosome 6 open reading frame 62)
- HBB (hemoglobin subunit beta)
- DTX2 (deltex E3 ubiquitin ligase 2)
- ESRRA (estrogen related receptor alpha)
- FAM149B1 (family with sequence similarity 149 member B1)
- CHP2 (calcineurin like EF-hand protein 2)
